Gene list: LJP005 HA1E 24H-LDN-193189-0.12
Species: Homo sapiens
Database: Enrichr library LINCS L1000 Chem Pert
Set type: genes differentially expressed after treatment with a drug or compound
Resource: https://clue.io/

Up-regulated or higher (53):
- ARHGAP29 (Rho GTPase activating protein 29)
- ATP6V0E1 (ATPase H+ transporting V0 subunit e1)
- ATP6V1D (ATPase H+ transporting V1 subunit D)
- BEX1 (brain expressed X-linked 1)
- CAV1 (caveolin 1)
- CCL2 (C-C motif chemokine ligand 2)
- CCL20 (C-C motif chemokine ligand 20)
- CFB (complement factor B)
- CLDN1 (claudin 1)
- CXCL10 (C-X-C motif chemokine ligand 10)
- CXCL9 (C-X-C motif chemokine ligand 9)
- CYP4B1 (cytochrome P450 family 4 subfamily B member 1)
- DDX3Y (DEAD-box helicase 3 Y-linked)
- DDX60 (DExD/H-box helicase 60)
- EIF1AY (eukaryotic translation initiation factor 1A Y-linked)
- EMP1 (epithelial membrane protein 1)
- EMP2 (epithelial membrane protein 2)
- FABP4 (fatty acid binding protein 4)
- FST (follistatin)
- GBP1 (guanylate binding protein 1)
- GBP2 (guanylate binding protein 2)
- HOPX (HOP homeobox)
- IFI44L (interferon induced protein 44 like)
- KDM5D (lysine demethylase 5D)
- KRT13 (keratin 13)
- KRT5 (keratin 5)
- MAMLD1 (mastermind like domain containing 1)
- MANSC1 (MANSC domain containing 1)
- MAOA (monoamine oxidase A)
- MATN2 (matrilin 2)
- MYO6 (myosin VI)
- NSG1 (neuronal vesicle trafficking associated 1)
- OAS3 (2'-5'-oligoadenylate synthetase 3)
- OBSL1 (obscurin like cytoskeletal adaptor 1)
- PALMD (palmdelphin)
- PBX1 (PBX homeobox 1)
- PCP4 (Purkinje cell protein 4)
- PLAAT4 (phospholipase A and acyltransferase 4)
- PRKCQ (protein kinase C theta)
- PRUNE2 (prune homolog 2 with BCH domain)
- PSMB8 (proteasome 20S subunit beta 8)
- RPL37A (ribosomal protein L37a)
- S100A8 (S100 calcium binding protein A8)
- SEZ6L2 (seizure related 6 homolog like 2)
- SMARCA1 (SNF2 related chromatin remodeling ATPase 1)
- SNAP25 (synaptosome associated protein 25)
- SOX11 (SRY-box transcription factor 11)
- SQOR (sulfide quinone oxidoreductase)
- TACSTD2 (tumor associated calcium signal transducer 2)
- TM4SF1 (transmembrane 4 L six family member 1)
- TRIM2 (tripartite motif containing 2)
- VSNL1 (visinin like 1)
- ZFPM2 (zinc finger protein, FOG family member 2)

Down-regulated or lower (32):
ADD3, ADGRG1, AKAP12, ALDH1A1, CA12, CHST11, CXCL12, CYTH1, CYTIP, EFHD1, FOXD1, GALC, HBD, HLA-DQA1, HOXA10, HSPA8, ID1, IGFBP3, IGLL1, KRT19, MAGEA3, MAGEA6, PCDH9, PDGFA, SAMSN1,
SC5D, SKAP2, SLC7A7, SMAD7, SOX4, TLE1, VCAN
